Gene list: CPC020 PC3 24H-geldanamycin-10.0
Species: Homo sapiens
Database: Enrichr library LINCS L1000 Chem Pert
Set type: genes differentially expressed after treatment with a drug or compound
Resource: https://clue.io/

Up-regulated or higher (48):
HSPH1, EN1, HFE, BSPRY, CDH4, ABCF2, ACAN, CRELD2, NPAS1, NREP, BRD3OS, AGPAT5, TOX4, CENPC, PLCB3, DVL1, POU3F2, INF2, ZWILCH, HSP90B1, CDH2, MAP2K5, MELK, PROM1, ACAP1,
EML3, PGRMC1, PPID, NR2E3, AMOT, CDC14A, ARHGAP33, DICER1, KCNK5, ARHGAP25, IL17RC, CDC42, PHGDH, SEC61A2, PTPN13, ZNF586, KBTBD11, SMARCD2, ARHGAP35, ARID1A, RITA1, FOXJ2, IGHM

Down-regulated or lower (70):
ACSBG1, ADAT1, ADGRE3, AKT1, AMBRA1, AMD1, ANK2, AQP1, ARHGAP33, ASAP2, ASMTL, ATF1, ATP6V1D, ATXN2L, ATXN7L1, BBS4, BDH2, CARMIL1, CDKN2D, CEBPD, CEP72, CEP97, CHN2, CLEC7A, CNOT4,
COL10A1, COLGALT2, CPNE6, DNAH6, EIF4EBP1, ESS2, FOLH1, GABRA4, GABRG2, GPRASP3, GRN, HBB, HDGFL3, HNRNPD, HNRNPH3, KAZN, KHSRP, KIAA0753, MVB12B, NR1H2, NRAS, PAFAH1B3, PECR, PSMG1, RPS5,
RUVBL1, SH3BP5, SIRT3, SLC25A5, SRC, SYK, TDRD3, TGFBR2, TLE1, TRAM2, TRIB3, ZNF839, ZNF862, ZNF91, ZNHIT1, ZP2, ZPBP, ZRSR2, ZSCAN12, ZYX
